# CASP8 siRNA 48 hrs GSE53668 mcf7:234

Organism: Homo sapiens
Source: Enrichr library MCF7 Perturbations from GEO
Set type: genes differentially expressed in MCF7 cells after a perturbation
Resource: http://www.ncbi.nlm.nih.gov/geo/

Up-regulated or higher (333):
ABAT ABCD3 ABRACL ADNP AMIGO2 ANKRD50 ANLN ANP32A ANP32B ANP32E APEX1 APPBP2 ARL4A ARL6IP1 ARL6IP5 ARLN ARMC1 ARMCX1 ARMCX3 ARMCX6 ARPC1A ASS1 ATP1B1 ATP5F1A ATP5F1E
ATP5MC1 ATP5MC2 ATP5MC3 ATP5ME ATP5MJ ATP5PF ATXN7L3B AURKA BAG3 BAMBI BASP1 BCAS2 BEX3 BRI3BP BRIP1 C15orf61 C17orf58 C1QBP C2orf69 CALM1 CAMLG CCNG1 CCNH CD24 CELSR2
CETN3 CHAC2 CHSY1 CISD1 CMC1 CMPK1 COL4A5 COX16 COX7A2 COX7A2L COX7C CPNE3 CRNDE CSDE1 CTR9 CYCS DAZAP1 DBF4 DCAF6 DCAF7 DCPH1 DDX1 DDX5 DENND6A DHFR
DSP EEF1A1P9 EEF2 EEIG2 EID1 EIF1AX EIF1B EMP2 ERH ERMP1 ESRP1 FAM217B FAM220A FBL FTH1P5 GABARAPL2 GARS1 GCSHP5 GFRA1 GGCT GGH GINS1 GNG5 GNPNAT1 GOLPH3
GON7 GPI GPR27 GPX4 GREB1 GSE1 GTF2IP1 GTF3C6 H2AC6 H2AZ1 H2BC12 H2BC12L H2BC5 H2BC9 HADHB HDGF HEATR6 HIGD2A HINT1 HLTF HMGB2 HMGN1 HMGN3 HMGN4 HNRNPA1P10
HNRNPA2B1 HNRNPH2 HNRNPUL1 HP1BP3 HSBP1 HSPE1 IER2 IER3 INSIG1 IRAK1 IRF2BPL IRS1 IRX3 ISOC1 KCTD3 KDELR2 KHDC4 KIF5B KIFBP KLF10 KPNA2 KYNU LAMTOR1 LAMTOR4 LAPTM4A
LAPTM4B LASP1 LDOC1 LGALS1 LINC00052 LINC01003 LMNB1 LOC728825 LSM14A MAL2 MEST METRNL MGST1 MORF4 MORF4L1 MRFAP1 MRPL3 MRPL36 MRPS24 MSMB MSMO1 MT-ATP6 MT-ND4 MTCH2 MTPN
NAA50 NACA NAP1L1 NCKAP1 NDUFA1 NDUFA5 NDUFB5 NDUFC1 NDUFS6 NEK7 NHERF1 NICOL1 NIPSNAP3A NOL11 NOP10 NPTN NPY1R NR2F2 NRAS NTAQ1 NUCKS1 PANK3 PCBP1 PCNA PCNP
PFN1 PFN2 PHB2 PJA2 PLEKHB2 PLK2 PNPT1 POLR2K POM121C POP5 PPCS PPIF PPP1CC PPP3CA PRDX3 PRKAR1A PRMT6 PRR11 PRR13 PRXL2A PSMA4 PSMD10 PSMG1 PTGES3 PTMA
PTMAP5 PTP4A1 PTTG1 RAB6C RAD21 RAP2C RARS1 RASGRP1 RBMX RBX1 RCN2 RDH11 RDX RHOBTB3 RNASEH2A RND3 RNF11 ROBO1 RPA3 RPL18 RPL24 RPL36A RPL36AL RPL37A RPL39
RPL4 RPL7L1 RPL8 RPLP2 RPS15 RPS20 RPS25 RPS27A RPS27L RPS4X RPS9 RRAGA RRM2B RTN4 RXRA S100A11 SACK1B SCD SEC23A SEC31A SEC61G SEMA3C SH3BGRL SKA2 SLC25A24
SLC25A3 SLC6A14 SLC7A5 SMIM15 SMNDC1 SNHG1 SNHG19 SNHG6 SNHG8 SNRPE SNRPG SON SPIN1 SPOPL SPTSSA SRM SRP54 SRP9 STARD10 STK39 SULF2 SUMO2 SYT1 SYTL5 TBCA
TCEAL1 TDP2 TENT4A THOC7 THUMPD1 TMA7 TMEM14A TMEM14B TMSB4X TOMM20 TOP2B TPBG TRMT112 TSPAN13 UBA52 UBB UBC UBE2V2 UBE4A UBQLN2 UBR7 USP32 USP32P2 WAC-AS1 WASF1
WSB2 WWP1 XPOT YBX1 YWHAG ZFP36L2 ZNF217 ZNF367

Down-regulated or lower (267):
ABITRAM, ACTG1, ADIPOR1, ADRM1, AGR2, AGR3, AHSA1, ANXA2, ANXA2P2, APLP2, ARMC10, ARPC1B, ARPC3, ATP5F1B, ATP5F1C, ATP5MG, ATP5MK, ATP6V0B, ATP6V0D1, BCAS3, BLVRB, BOLA2, C14orf119, C19orf33, C19orf53,
C6orf120, CA2, CALM2, CAP1, CAPNS1, CAPZB, CCT2, CD63, CDC37, CDH1, CDIPT, CDK1, CDK4, CEBPB, CEP15, CETN2, CFL1, CHMP5, CHURC1, CIAO2B, CLDN3, CLIC1, COL21A1, COPB2, COX6B1,
COX6C, COXFA4, CSNK2B, CTBP2, CTSH, DAD1, DAP3, DDX21, DNAJA1, DNAJB1, DPM1, DYNLT1, DYNLT3, EEF1B2, EEF1G, EIF3CL, EIF3G, EIF4A3, EMC6, EMC8, ENOPH1, EPCAM, ERP29, ERRFI1, ETF1,
ETFA, FAM32A, FBP1, FEN1, FTL, FXYD3, GDF15, GDI2, GLO1, GLUL, GMFB, GNL3, GPRC5A, GSTM3, GTF3A, H2AX, H3P6, H4C3, HILPDA, HK1, HMGCR, HNRNPAB, HPRT1, HSP90AA1, HSPA1A,
HSPA1B, HSPB1, ID1, ID2, ID3, IDH1, IFI6, ISG15, JAGN1, JTB, KARS1, KIF20A, KRT8, LITAF, LTAP1, LXN, LYPLA1, MAP1LC3B, MCUR1, MFSD1, MLPH, MMADHC, MREG, MRPL17, MRPL32,
MRPL37, MRPL53, MT-CO2, MT-ND2, MTCH1, MYC, MYD88, MYL12A, MYOF, NANS, NBPF10, NBPF11, NBPF15, NBPF20, NDUFAB1, NDUFB9, NMD3, NME1, NPM1, NQO1, NQO2, NSA2, NUCLEOLIN, OCIAD2, ODC1,
ORMDL2, PABPC3, PAK2, PEDS1, PMEPA1, PNP, POLE3, POLE4, POLR2J, POMP, PPIA, PPIC, PPP1CA, PPP4C, PPT1, PRELID1, PRPF40A, PSMA1, PSMA6, PSMB1, PSMB3, PSMB6, PSMC1, PSMC3, PSMC5,
PSMD14, PSMD8, PSME1, PSME2, PTTG1IP, PYCARD, RAB31, RAB5IF, RCC2, RHPN2, RNF149, RNPS1, RPF2, RPL11, RPL13AP6, RPL26, RPL27, RPL35, RPL6, RPL9, RPLP0, RPN1, RPN2, RPP40, RPS14P3,
RPS17, RPS18, RPS5, RPSA, RSL24D1, RTRAF, S100A6, S100P, SAT1, SCUBE2, SDC1, SDC4, SEC61B, SELENOS, SET, SF3B6, SLC12A2, SLC1A5, SLC39A6, SLIRP, SMIM14, SNRPB2, SOD1, SPINT2, SRSF9,
SSR4, STARD7, STIP1, STOM, SUPT4H1, SYAP1, SYNGR2, TACSTD2, TAF11, TALDO1, TCEAL3, TFF1, TFRC, TGFBI, TIMP3, TKT, TMED10, TMEM165, TMEM203, TMEM248, TNFRSF12A, TP53INP1, TPD52L2, TPI1, TPT1,
TSTD1, TUBA1A, TUBA1B, TUBA1C, TUBB3, TUBB4B, TUBG1, TUFT1, TXNDC5, UBE2Q2, UFD1, UQCR10, USP1, WDR82, YWHAB, ZFAND2A, ZSWIM6

Study: GSE53668
